GSK3B KD human GSE35200 sample 208
Homo sapiens, Enrichr library Gene Perturbations from GEO

Study: GSE35200
Set type: genes differentially expressed after knockdown, knockout, mutation or overexpression of the named gene
Resource: http://www.ncbi.nlm.nih.gov/geo/

Up-regulated or higher (282):
MYCBP2, MYD88, CTSA, RRS1, RPLP0, ARL6IP1, SRM, TPR, LMO4, PPA1, LGALS1, CT45A3, UBA52, EEF1DP1, MKNK2, CSK, ATF4, LRRFIP1, EIF3L, ALOX5AP, AUP1, KPNA3, TXNIP, MARS1, CD74,
ASNS, LRRC8D, LAPTM5, OLA1, PTPN6, SATB1, CCND2, EIF3D, TRIAP1, IL6R, RAP2C, MT1E, RPL17, RPL13, CHSY1, KARS1, BASP1, NIBAN1, TM9SF3, DARS1, BZW2, VIM, USP47, CIRBP, TALDO1,
HSPA5, RPS17, PLP2, CSTA, HERC2P2, NPIPA2, LY86, USP14, VAMP8, RPL36A, NPY, INPP5A, DHRS9, RPS5P8, NOP53, ATP6V0D1, SEC11A, RPS3AP5, PTGER4, ACTG1, ERP29, LOC642732, SNRPB2, PSME2, RNASE2,
MT1F, PTENP1, TAGLN2, F8A1, PHB2, LAPTM4A, RPL39, MORF4L1, ANP32B, SLC7A5, JUND, DYNLT1, ID2, RPL37A, SSR4, AP1S2, RPSA2, HEBP2, LAMP1, RPS16, TXNL1, MT2A, ATP1B3, DYNLRB1, NACC2,
RPL14, GNG5, HLA-C, GALNT7, TENT5A, INTS13, ANXA2, MRPL34, ARPC2, RPL14P1, ETFA, IDH1, CCNB1IP1, LOC728900, RAC1, FXYD5, SLC7A11, NSA2, SDCBP, TOMM7, RPL24, RPL22, TXNRD1, RAC2, PITPNB,
HAX1, M6PR, SH2B3, C5orf15, CCDC59, TARS1, MICAL1, RPL19, RPN2, EIF4EBP1, PLEKHB2, CD48, GAS6, RPL5, PDCD10, PTTG1IP, HSD17B10, VAPA, RPL37, CST3, TIMP1, ASAH1, EIF3G, RPS4Y1, CRYBG1,
PABPC1, RPL15, ZC3H15, MAN2B1, SHMT2, NDUFB5, CD63, PAM, RPS15, PABPC4, ELANE, RPL31, RPS20, S100A4, COX7A2L, FTH1P5, COX8A, SET, KLF10, CYB5R3, NQO1, PARP4, RNF139, MYO1F, LONP1,
SMAP1, CADM1, IPO7, SQOR, CLIC1, PRICKLE4, HEBP1, ATP5F1E, CAPG, GABARAP, PFDN5, CES1, RNASE3, PSMB4, RPL27, MT1X, RPL36, C2CD5, NARS1, CTSG, ALDH9A1, CDKN1A, RPS4XP7, CFL1, NPIPA1,
PSMA4, CCNI, HOXA9, RPS3A, BRD4, QSOX1, CDC42EP3, RPL29P5, FAU, CMPK1, HLA-A, ZNF706, RPS19, RTN4, GLO1, BLCAP, GALNT1, RPL23, MPC1, RPL32, AARS1, CARS1, ITGB2, BAG6, S100A10,
MRPL3, EIF3CL, PPIB, RPL3P7, EIF3F, CD164, CS, ARL8B, FTH1, ABCF1, JAK1, RPS24, GSN, HEXB, TNKS2, TCEA1, RPS13, RACK1, YARS1, WSB2, CORO1A, SRPRB, TMSB4X, DENND4B, TUFM,
LYZ, NETO2, EDF1, GDI2, VPS51, AP3S1, COMMD8, CCND3, EIF3M, RNH1, S100A11, TNPO1, CHI3L1, EIF3J, EEF2, TXNDC5, ATP5MJ, AHCY, PEA15, PEDS1-UBE2V1, ETHE1, SOD1, RPS4X, STRAP, ATP2A2,
DDIT4, QARS, RPS25, RAB8A, CEBPA, RNASE2CP, PTPRE

Down-regulated or lower (318):
ABCE1 ACADM ACP3 ADI1 AGPAT5 AK2 ANAPC5 ANP32E ANXA4 APEX1 APLP2 ARF1 ARPC3 ARPC5 ASF1A ATP5F1B ATP5MC3 ATP5ME ATP5MF ATP5PB ATP5PO ATP6V1G1 AZU1 BAG2 BCLAF1
BEX1 BIK BMI1 BOLA2 BTBD1 BTF3 BTG1 BUB3 C11orf58 C19orf53 C1QBP CALM2 CANX CAPRIN1 CCNG1 CCT3 CCT4 CCT5 CCT7 CCT8 CDC123 CDK1 CEP170 CFAP20 CKS1B
CLNS1A CMTM6 COX5B COX6B1 COX7A2 COX7B COX7C CTBP2 CX3CR1 CXCR4 CYBA CYC1 CYCS DAD1 DBI DCTN6 DDX21 DDX39A DDX46 DDX5 DEK DENND10 DHX15 DLD DNAJC9
DNMT1 DUT DYNC1I2 EGR1 EIF2S2 EIF2S3 EIF3E EIF3H EIF4A2 EIF4B EIF4H ELAVL1 ELOB ELOVL5 ENO1 ENY2 FABP5P2 FBL FDFT1 FDPS FEN1 FLT3 FNTA GAPDH GLUD1
GMNN GNA15 GPX1 GSK3B GSTO1 GUSBP1 H2AZ1 H3-3B H3P16 H3P6 H4C3 HDAC1 HMGB1 HMGB2 HMGN1 HMGN2 HNRNPA1 HNRNPA3 HNRNPAB HNRNPDL HNRNPR HNRNPU HSD17B12 HSP90AB1 HSPA8
HSPD1 HSPE1 IARS1 IDI1 IER2 IFITM2 ILF2 IMP3 IMPDH2 IRF8 ISCU ITGAE KHDC4 LBR LCP1 LDHA LDHB LINC00869 LOC643287 LOC643576 LOC728672 LOC730107 LSM6 MCM2 MCM3
MCM4 MCM6 MCM7 MDH1 MEF2C MFSD1 MIF MORF4L2 MRPL15 MRPL9 MRPS16 MSMO1 MSN MTCH2 MYC NDUFA1 NDUFAB1 NDUFAF4 NDUFB4 NDUFB8 NDUFC1 NDUFS6 NHP2 NME1 NUCKS1
NUCLEOLIN NUP107 NUP153 NUP37 OAT OAZ1 ODC1 OXCT1 PAPOLA PARP1 PCLAF PCNA PDCD4 PDHB PDIA3 PFDN6 PLAC8 PNN PNRC2 POLR2E POLR2J PPIA PPP1R14B PRDX6 PRMT1
PSMA1 PSMA2 PSMA6 PSMB1 PTGES3 PTMA PTMAP8 PYCARD PYGL RAB5IF RAB6C RAD21 RAN RBBP4 RBMX RFC3 RFC4 RGS19 RHOA RNF138 RPL10A RPL11 RPL12 RPL26P36 RPL30
RPL34P27 RPL7A RPL7P52 RPL8 RPL9 RPS18 RPS2 RPS26P25 RPS27L RPS28P4 RPS2P53 RPS8 SARAF SCD SEC13 SEL1L3 SERF2 SF3A3 SINHCAF SKP1 SLIRP SNHG32 SNRNP25 SNRPB SNRPD2
SNRPE SNRPF SNRPG SNX3 SPCS1 SPCS2P4 SRGN SRP9 SRSF10 SRSF2 SRSF3 SRSF9 SSBP1 SSR1 STAR STK26 SUB1 SUCLG1 TAX1BP1 TDG TFB2M TFRC TM9SF2 TMA7 TMEM14B
TMEM230 TMEM258 TMX1 TNF TOP1 TOP2B TPX2 TRIM69 TRMT112 TRMT5 TUBA1C TUBB TYMS U2AF1 UBB UBC UBE2D3 UBE2E1 UBE2J1 UBE2N UBE2NL UBL5 UCP2 UGP2 UNG
UQCRC2 UQCRQ USP1 VDAC3 WDR26 XAGE3 XBP1 XRCC5 XRCC6 YWHAB YWHAZ ZFC3H1 ZFP36L2 ZMIZ1 ZNF106 ZNF207 ZNF22 ZWINT
